Organism: Homo sapiens
Source: Harmonizome dataset CM4AI KOLF21J CRISPRi Gene Perturbation Atlas
Set type: gene perturbation
Association: gene-gene perturbation associations by differential expression of gene A following perturbation of gene B
Measurement: gene expression by RNA-seq

Increased expression (192):
SYT5, NPC1L1, ASIC4, ABCA8, LTB, GJA9, ABCB11, TNFSF15, MUC1, OLFML1, PRR19, PLCZ1, SMPD1, HNF4A, MOGAT3, CCDC198, GPR75, SLC35D3, CELF3, GJA3, PGAM4, USP26, ASPDH, SLC6A4, CDH5,
IGFL3, C1GALT1C1L, NIPSNAP3B, SCG2, ADIPOQ, PCDHB4, TM4SF1, CRH, POSTN, TRAT1, TNFAIP6, ANKRD34A, TRIM77, SLC23A3, TAL2, PBOV1, NFAM1, PAX6, SKOR2, LYVE1, NCF1, CNTNAP4, TTLL8, CFHR4, DLK2,
GATA6, OR52E4, ASB4, MYZAP, KRT86, ACER1, SCEL, SQOR, PLAAT4, CABCOCO1, TEKTIP1, CHCT1, LHFPL7, EXOC1L, CIMIP7, STPG1, SAA2, RNF151, IL36G, HDC, ACOT1, NKX2-5, WDR38, PCDHB11, TUBA3E,
CHRD, LIX1, MEOX1, CATSPER3, TLR4, TBX4, KCNT1, GSC, SPATA31G1, TEKT5, AKR1B15, GP1BB, VHLL, ITGA10, ZP1, DRD3, C9orf57, ABCA13, ACTR3C, POTEE, FUT3, MT1A, TMIGD2, OR56B1, ZSCAN4,
CH25H, HOPX, CDH19, SLC22A24, KLK15, C2orf66, TAS2R50, CYP1A1, MLIP, BTNL8, EPGN, PTPN20, CST1, SLCO2B1, HBE1, MLC1, RTN4RL1, NRSN1, IL23R, CCDC83, STAP1, TEX26, SPACA5, ZPBP, CFI,
THSD1, CRTAM, CHST5, RSPH1, ZAP70, TAS2R13, WNT2, OR5A2, SCNN1B, CIB3, TMPRSS13, TTC34, CABP7, HEPACAM, IDI2, EFCAB12, PCDHAC2, SPINK14, NEUROD1, LAMB3, TBL1X, ZNF287, NME8, MAP3K6, NBPF8,
ABCG4, CEND1, MAN2B2, VSIG1, AGAP3, WLS, KCNH7, LRCH2, SULT1A2, ITIH6, H3C12, MUL1, ACSF2, OPA1, RPL27, TOMM70, PHF10, TLE4, SUSD2, CPHXL, RAB23, RB1, C19orf38, TCAP, IL21R,
XIRP2, VRK1, LRRC37A3, BRPF3, SEPTIN12, GPX1, TACC3, NAIP, PDE4A, ARID1A, POLH, SLBP, ZCCHC14, WDFY2, PPP1R21, CLDN15, PSMD4

Decreased expression (69):
- PSPN (persephin)
- PAQR6 (progestin and adipoQ receptor family member 6)
- CNGA4 (cyclic nucleotide gated channel subunit alpha 4)
- F10 (coagulation factor X)
- VCX (variable charge X-linked)
- GCKR (glucokinase regulator)
- GFRA3 (GDNF family receptor alpha 3)
- STAB1 (stabilin 1)
- MC1R (melanocortin 1 receptor)
- ASB12 (ankyrin repeat and SOCS box containing 12)
- ZIC4 (Zic family zinc finger 4)
- HNF1B (HNF1 homeobox B)
- ZNF597 (zinc finger protein 597)
- TBX22 (T-box transcription factor 22)
- WFDC13 (WAP four-disulfide core domain 13)
- TWIST1 (twist family bHLH transcription factor 1)
- NPPC (natriuretic peptide C)
- C12orf42 (chromosome 12 open reading frame 42)
- AOC1 (amine oxidase copper containing 1)
- F11 (coagulation factor XI)
- NOTCH4 (notch receptor 4)
- GABRR1 (gamma-aminobutyric acid type A receptor subunit rho1)
- TREH (trehalase)
- CD52 (CD52 molecule)
- DLK1 (delta like non-canonical Notch ligand 1)
- DGCR6 (DiGeorge syndrome critical region gene 6)
- NUDT5 (nudix hydrolase 5)
- PNMT (phenylethanolamine N-methyltransferase)
- SLC25A14 (solute carrier family 25 member 14)
- MSR1 (macrophage scavenger receptor 1)
- SLAIN1 (SLAIN family member 1)
- C1QTNF3 (C1q and TNF related 3)
- CLPTM1 (CLPTM1 regulator of GABA type A receptor forward trafficking)
- CENPU (centromere protein U)
- AP1S1 (adaptor related protein complex 1 subunit sigma 1)
- CCNB2 (cyclin B2)
- RAPGEF5 (Rap guanine nucleotide exchange factor 5)
- C9orf85 (chromosome 9 open reading frame 85)
- RRM2 (ribonucleotide reductase regulatory subunit M2)
- NIPSNAP3A (nipsnap homolog 3A)
- RMDN2 (regulator of microtubule dynamics 2)
- FHIP2B (FHF complex subunit HOOK interacting protein 2B)
- NFIB (nuclear factor I B)
- CTXN1 (cortexin 1)
- MTMR11 (myotubularin related protein 11)
- DHX32 (DEAH-box helicase 32 (putative))
- SPCS2 (signal peptidase complex subunit 2)
- NTNG2 (netrin G2)
- SYNJ2BP (synaptojanin 2 binding protein)
- ANKRD35 (ankyrin repeat domain 35)
- NR2E3 (nuclear receptor subfamily 2 group E member 3)
- LOC124902694 (uncharacterized LOC124902694)
- SLA (Src like adaptor)
- SHC4 (SHC adaptor protein 4)
- SLC28A1 (solute carrier family 28 member 1)
- ZNF283 (zinc finger protein 283)
- NOL12 (nucleolar protein 12)
- HARBI1 (harbinger transposase derived 1)
- CDIP1 (cell death inducing p53 target 1)
- HNRNPR (heterogeneous nuclear ribonucleoprotein R)
- CPS1 (carbamoyl-phosphate synthase 1)
- HNRNPH1 (heterogeneous nuclear ribonucleoprotein H1)
- EIF2A (eukaryotic translation initiation factor 2A)
- NOLC1 (nucleolar and coiled-body phosphoprotein 1)
- THOP1 (thimet oligopeptidase 1)
- RBM28 (RNA binding motif protein 28)
- BRD9 (bromodomain containing 9)
- BIK (BCL2 interacting killer)
- ACTMAP (actin maturation protease)

Set: FAM110A
family with sequence similarity 110, member A.  (NCBI Entrez Gene Database, 83541)
